Gene set: CPC007 HA1E 6H-t5247673-10.0
Species: Homo sapiens
Database: Enrichr library LINCS L1000 Chem Pert
Set type: genes differentially expressed after treatment with a drug or compound
Resource: https://clue.io/

Up-regulated or higher (43):
FTSJ1, SYNGR3, EDEM2, CYP2A7P1, HSPH1, AMT, SEC61A2, SMC1A, MELK, CFAP298, AMZ2, C5, ABCA1, ALDOB, CLDN7, TBC1D1, PMAIP1, LOXL1, SNTB2, ATP2A3, CTRB2, PTK2B, RTF1, FAM234B, ITGB3,
CDC42, LOX, CEP97, NOS3, APOOL, NR0B1, SMYD3, HFE, ADH5, LMX1B, DTL, GAPDH, TADA3, ZNF862, ARHGAP12, HSP90B1, KIF18B, CDHR1

Down-regulated or lower (43):
ABCA5, PRKCI, P2RY14, HUS1, GRIN1, COL2A1, AUP1, NOLC1, PARP2, DDR2, PPIL2, SKIC2, RPA1, NPAS2, ABCA6, EYA2, RECK, P2RY2, MYO1F, NPEPL1, KIAA0509, BCL7A, GRB10, TASOR2, TAF6,
GSTZ1, GJB5, MAPKAPK2, MTCL1, IDH3A, REEP4, CTSE, RBCK1, PPP2R5D, ESRRA, DHRS9, PKLR, ADM, FERMT2, PLSCR1, AGRN, AKR1C1, CALU
